# FL

Organism: Homo sapiens
Source: PTMsigDB
Category: sites that change under a treatment, curated by PhosphoSitePlus

Proteins with sites that go up (1):
- FLT3 (fms related receptor tyrosine kinase 3): Y589 up; Y591 up; Y599 up; Y955 up; Y768 up; PMID 9737679, 16684964, 19477218, 15345593, 19438505
